# GAB3

Organism: Homo sapiens
Source: Harmonizome dataset LINCS L1000 CMAP CRISPR Knockout Consensus Signatures
Set type: gene perturbation
Association: gene-gene associations by differential expression of gene A following perturbation of gene B
Measurement: gene expression by L1000 assay

GRB2-associated binding protein 3. This gene is a member of the GRB2-associated binding protein gene family. These proteins are scaffolding/docking proteins that are involved in several growth factor and cytokine signaling pathways, and they contain a pleckstrin homology domain, and bind SHP2 tyrosine phosphatase and GRB2 adapter protein. The protein encoded by this gene facilitates macrophage differentiation. Alternative splicing results in multiple transcript variants. [provided by RefSeq, Aug 2013] (NCBI Entrez Gene Database, 139716)

Increased expression (250):
PCNA, OXA1L, CA2, TGFBI, MMP9, GPX1, ID3, CDC42, NPTX2, MUC5B, LYZ, SKIC8, MLF1, PCLAF, CXADR, DNAJC12, GNAS, SDC2, SNRPB, CCNB1IP1, RGS10, SLC44A4, CLEC11A, ADORA2B, PEG3,
RGS4, RGCC, BEX1, SOX9, FAM171A1, CLDN10, LYRM4, ATG3, TMEM230, NUSAP1, CHI3L2, TRIAP1, TRIB2, BAALC, GJA1, CRABP2, NCK1, NDN, ANXA6, ERGIC3, MMD, LITAF, ASRGL1, SRC, MMP11,
PCK1, HAUS4, PLS1, S100A9, SNCAIP, TMSB15A, MARCKSL1, TYMS, EHF, SNHG32, CXCL8, PI3, HEATR1, DNAJC15, CNN3, LMO2, FOXG1, FKBP1B, AQP9, IMPDH2, ZNF277, LTF, S100A14, RPL36, RAMP1,
FN1, TPM4, RAB31, DSP, EYA2, THBS1, NHS, CNIH1, DPH5, CRIP1, POLR1D, SH3BP4, PAMR1, ARID4A, AGR2, TOX3, MUC4, RAB5C, SERPINB9, ACP5, HSD11B2, EIF4A3, CHI3L1, GAL, CYTL1,
CP, ETHE1, ADH1C, SCD, NRGN, CDH1, REEP5, SERPINF1, SELL, SPRED2, PRKAR2B, CEACAM5, NR3C2, LOXL2, LGR5, PTGES, IFITM1, CRK, KIF20A, CDC14B, TAGLN2, C1orf54, ENC1, FA2H, ELOVL2,
MEX3D, RBM3, HMG20B, RPP40, PFDN5, PRPS1, RPL14, JPT1, ST6GAL1, MT1E, FCGBP, STMN2, CEMIP, PCOLCE, COG7, AHCY, APEX1, MAB21L2, CLCA1, NLRP2, PTCH1, MAN1C1, OLFML2B, HSD11B1, WASL,
TNC, BAMBI, NPM1, ACTA2, FEZ2, DIO2, ACOX2, YTHDF1, CGRRF1, PITPNC1, PIN1, FBL, GSTO1, RARRES1, DHRS3, SST, SHC1, LAPTM5, ZNF573, ITM2C, IFITM2, CLEC4A, PLAUR, RPS14P3, IL6R,
LMNB1, SOD2, CD200, ACAT2, CLCA4, TSPAN1, GUCY1B1, NUBPL, PSD3, FKBP11, TOM1L1, CNTNAP2, H1-10, HOMER2, PLIN3, BPHL, BCAS1, SLC1A2, MAP2K6, NCAN, NSA2, IFITM3, AKIRIN1, RSL24D1, S100A7,
PRSS12, TARBP1, MSX1, THY1, BTG3, ATP5MC2, VIM, MAPKAPK5, CSPG5, EIF3K, NDUFAB1, LGALS1, EPCAM, CALR, GMPR2, LEFTY1, SLC35F2, EIF3I, SAT1, SLC35A5, NAA15, DNAJB9, DALRD3, METRN, CLDN8,
DAXX, NEDD8, ANGPT2, AHCYL2, MT1F, UQCRC2, MEN1, SPON1, NAT1, TMEM176A, YWHAB, PLAU, KCNQ1, CEACAM7, ABCG2, H1-0, ID1, IRF6, TUBA1A, FKBP10, LDLRAD4, HOXB13, TUBB2A, MREG, NIP7

Decreased expression (249):
CRYAB, AKR1C3, HSPB8, PTGIS, NOTCH2, GPX3, PTHLH, CAV1, NIBAN1, MTCL1, CAV2, STK26, CALB1, TXNIP, AKR1C1, DMD, SLIT2, AKR1C2, MYH11, DHDDS, KANK1, SPINK1, TP63, AQP1, SLC38A1,
PCP4, IGF2BP3, GGT1, ZNF395, LRP2, CHRDL1, HMGN3, TPD52L1, APOD, SULT1C2, NAV3, ANK2, MACF1, GBP2, TNS1, SLC3A1, MAP7, CADM1, FADS3, PTP4A3, SEMA3C, RNF128, ZHX2, RBPMS, HDDC2,
GSTA1, PLAAT3, PERP, KRT14, FMO2, DPP4, LGALS3BP, CYP4B1, LUC7L3, WWTR1, AMIGO2, ITGA7, ACKR1, PTPRK, DHRS2, SFRP1, SYNE1, ARHGAP29, TGFBR3, CAVIN3, SYNM, BHLHE41, CES1, MEIS2, KCNJ16,
TESC, NIT1, RND3, SKIC2, SORBS1, MICALL1, GGTLC1, SPOCK1, TNXB, IRAG2, NRCAM, SOD3, MGP, TUG1, ATP10D, CREB3L2, VTCN1, MIR22HG, PMM2, PRELP, TNNC1, PDZK1, IKBKE, ADH1B, NINL,
ZNF589, SFTPC, UBR4, SH3TC1, BST2, ACO1, MMP7, IGFBP6, GPC3, HOMER3, CCN3, BTG2, ACTC1, NR3C1, POSTN, MCTP1, TPSAB1, BMP2, TRIO, PPL, ZBTB16, GRK5, CALML3, PKP1, ITGA3,
SVIL, DST, ENPEP, WDR13, NBPF10, MGLL, ABCA3, CTSA, ITIH5, AIM2, AOC3, IRAK1, CXCR4, FHOD3, P3H2, CBX6, HSPA1A, DES, GAB2, GBP1, GLS, MET, IFI16, MAGED1, GLDC,
MAP3K5, ZFPM2, NCOA2, DDX42, INPPL1, PITRM1, MYOF, MMP2, ADD1, CFD, FMO1, TTN, PFKP, RABEP2, MSRB2, S100A11, PPP1R3C, GOLGA8A, SLC75A1, RERE, PPP3CA, SRPX, JAK2, TGOLN2, SLC7A1,
CFH, GSDME, NOTCH2NLA, WARS1, ZMIZ1, CD320, LPCAT1, PLN, OXTR, CHST2, SERPINB5, SLC43A3, SPART, ACSL4, MTMR1, KLHL21, PAM, DGCR8, WWC3, MPRIP, OBSL1, VPS13C, ALOX5, PHIP, PLA1A,
ADAMTS1, CKM, FZD7, FBP1, ASCC2, INHBE, HIP1R, BICC1, CXCL11, SUV39H1, NACC2, HNRNPH3, WSB1, DMPK, TRIM22, CXCL9, STAT1, VNN1, FUT8, FBXL5, MBNL2, PNISR, MICAL2, LIMS2, NEAT1,
COL14A1, CHD7, SLC29A1, NUMA1, VWF, FBLN1, OFD1, PI4KB, NCOA1, DOCK9, ARCN1, KMT2A, ITPRID2, CCNF, KCTD9, SFTPA2, NECTIN3, MAPK8IP3, USP47, FEZ1, SLC38A10, ACKR4, GLG1, MN1

Link: https://ncbi.nlm.nih.gov/gene/139716
